# PF-184

Organism: Homo sapiens
Source: Enrichr library LINCS L1000 Chem Pert Consensus Sigs
Set type: genes differentially expressed after treatment with a drug or compound
Resource: https://maayanlab.cloud/sigcom-lincs/#/Download

Up-regulated or higher (246):
RGS2, FNDC3A, STMN2, HAL, VTCN1, IRF9, HLA-B, RPL26, ALOX5, RMDN1, MX1, BTG3, NINJ2, MXRA5, DDB2, SLC30A1, CDC37L1, CLK4, CYB5R1, OAS2, FOXC1, AASDHPPT, GSTM3, PTPN3, ISG15,
PLEKHA5, ANK3, EXPH5, IFI27, SDC1, CDKN1A, RUBCNL, FKBP11, NSG1, LCN2, TNFRSF10B, ATP10A, COL3A1, SNAP25, ZBTB20, MZB1, RGS4, PCSK1N, PSAT1, SEL1L3, CLDN10, ST18, RPL36, PRPF4, ADAM28,
ANXA4, CLNS1A, TST, WASHC4, POPDC3, GSTP1, AKAP10, PCSK1, GRAMD2B, MYL6B, OXA1L, FGFR3, ADA2, BTG2, GRIA2, RAP1GAP2, ACADM, RXYLT1, KCTD14, GSS, PRDX2, GPX7, QPCT, MS4A6A, NEO1,
ARMCX2, TXNDC9, EEF1B2, GJA1, CEMIP, IFT20, COPS7A, UQCR11, HLA-DMB, TP53I3, CHST2, SCGB2A1, EDN3, CSTA, THAP12, SOSTDC1, IFIT2, TIMM9, MPZL2, SPINK5, KAZN, IRF7, RBP1, POU2AF1, IFT122,
GPER1, RPS17, IFI35, SLC25A6, CFB, NAT1, INHBA, THY1, AAMDC, IFIT1, IFI6, CD177, SGK1, EHF, KRT1, PPP1R3C, PFKM, MRPL13, DNAJB9, PAAF1, COQ9, KRT10, TNFSF10, S100A2, SLC26A2,
AIF1, CDCA4, CTSH, COX7A2L, CCP110, SLC38A2, KRT5, HPN, ALG8, SST, CSRP1, FZD6, SLC1A4, AHCY, PCK2, LGALS3, TPPP3, KRT17, KRT14, TSNAX, STK38L, GOT1, CLEC7A, SHMT2, ATXN1,
DEFB1, SLC4A4, AQP1, LST1, SVIL, FAS, HERPUD1, CAAP1, PAK1, PFDN5, PXMP2, S100A12, NFATC3, SLC17A3, SLC37A4, ARG1, AKR1C3, EMX2, BASP1, CHGB, C4BPA, YBX3, CASP10, NDUFV1, IFT57,
ASNS, MAMLD1, LTF, DNAJC12, MUC4, SLC47A1, RCN2, NBPF10, ASRGL1, GPC4, FLRT3, WFDC2, ATP2A3, CA2, GNAS, IFI44, IFIT3, MLLT11, CXCL13, FCHSD2, CDS1, RBM3, NDUFB1, ZBTB18, COMMD8,
PHB2, IFI44L, RRP12, OXR1, SLC15A2, SESN1, TOR3A, PRAME, SPON1, CCNL2, SYT1, HLA-DOB, PIP5K1B, LGALS2, ESR1, CASP8, GAD2, DNAJA3, LPAR6, PCP4, ALDH2, CD55, FXYD3, COG2, PTP4A1,
PIGR, SFN, NR4A2, QDPR, AHR, ZMAT3, VDR, KCNJ15, PGGHG, AGA, TRAPPC3, SIGLEC15, SIK1, WIPI1, GRAMD1C, CAPN3, KRT6A, PTCD2, NARS2, ABHD3, RBBP8

Down-regulated or lower (247):
ACKR3 ACSL1 ACTG2 ADH1B ADIPOQ ADM AHNAK2 AK4 ALB ANG ANGPT2 ANKRD10 ANKRD27 AOC3 APMAP APOA1 APOA2 APOB APOC3 ARHGAP11A ARHGAP6 ARL6IP1 ASPM AURKA AUTS2
AZGP1 BAG3 BCAP31 BIRC5 BMP4 BUB1 BUB1B C1QB CAV1 CAVIN1 CBFB CCL19 CCL5 CCNA2 CCNB2 CCT6A CD69 CD9 CD96 CDC20 CDC25C CDCA3 CDH5 CDKN3 CDR2
CEACAM5 CENPF CFD CHI3L1 CHRDL1 CIDEC CKS2 CLU COL4A6 COL9A3 COLEC12 CST1 CTSC CXCL5 CYB5A DAAM1 DHRS7 DIAPH1 DIPK1A DLGAP5 DNAJB1 DNMT3B DPT E2F2 EFEMP1
EMP3 EN1 EPB41L3 EPCAM ERAP2 ESPL1 FABP4 FABP6 FBLN2 FBXO11 FGB FGF13 FGG FLI1 FN1 FXYD5 FZD5 GABRE GAL GLUL GPRC5A GPRC5B GTSE1 HACD2 HILPDA
HJURP HMG20B HMGB2 HMMR HMOX1 HNRNPA2B1 HNRNPAB HNRNPD HOPX HSP90AB1 HSPA1A HSPA6 HSPB1 IGF2BP3 IGFBP6 IL7R INSIG1 ITGA5 JMJD6 KIF14 KIF15 KIF20A KIF23 KIF4A KLF6
KPNA2 KRT15 KRT19 KRT20 LBP LBR LEP LHFPL2 LHFPL6 LIN28A LOX LPL LTBP4 MAGEA12 MAGEA3 MAGEA6 MAN1C1 MATN2 MKI67 MMD MMP1 MMP10 MMP12 MMP3 MMP9
MMRN1 MPZL1 MYBL1 NCAPD2 NDC80 NDRG1 NEK2 NELL2 NES NETO2 NR2F1 NSDHL NTS OPN3 PBX1 PCNA PCOLCE2 PCSK5 PDGFRL PEX11A PFKFB3 PFKP PGK1 PHLDA1 PIP
PIR PITX1 PLA2G2A PLIN1 PLK1 PLOD2 PODXL POGLUT2 PPBP PPP1R1A PRC1 PRDX1 PRKAR2B PROCR PSMD11 PSRC1 PTGER4 PTHLH PTTG1 RAP2A RARRES1 RBP4 RBPJ RHOBTB3 RPS4Y1
RRS1 S100A10 S100A8 SCD SCGB2A2 SDCBP SEC61G SELE SFRP1 SLC2A3 SLCO3A1 SMAD3 SMS SORBS1 SPC25 SPOCK1 SQLE STK26 SYNM TERF1 TEX10 TF TFF1 TFF3 TFPI
TGFB1 TGFBR3 THBS4 TIMP4 TKT TM4SF1 TMEM14A TMEM158 TMEM248 TMSB15A TOP2B TOX3 TPX2 TRIM14 TTK TUBB6 TXNRD1 UAP1 USP7 UST VWF WT1
